Compound: apramycin
Species: Homo sapiens
Database: DSigDB
Evidence: expression signature from Connectivity Map microarrays

Down in HL60 cells (1):
IFT74
